Organism: Homo sapiens
Source: Harmonizome dataset CM4AI KOLF21J CRISPRi Gene Perturbation Atlas
Set type: gene perturbation
Association: gene-gene perturbation associations by differential expression of gene A following perturbation of gene B
Measurement: gene expression by RNA-seq

Increased expression (243):
AGTR1, UCP3, LILRB3, XCL1, ASB17, GABRA4, MFAP5, REN, RFPL2, SUSD2, DUSP10, PON3, MUC6, TNFRSF13B, DNAJC5G, SLC26A7, NPPB, IZUMO3, CD1D, PLIN1, PLIN4, SPINK6, ADAMTSL2, CACNG1, C1orf146,
PRSS22, PRSS21, ANXA2R, WFDC11, CD3E, LPA, ZNF396, TCN1, TAS2R42, BTBD16, TLDC2, PRR22, LCN15, CPB1, GNRHR, CRYGB, MPL, LGALS9, MRC1, ASGR2, FAM181B, ANXA1, HLF, OR1R1, TBC1D3L,
PAPOLB, ZNF441, IMPG2, MAGIX, DYNLRB2, MS4A3, LTB, ACE2, KRT86, HEY1, BGN, ERLN, FAM240A, AGA-DT, TMEM238L, CFAP299, TMEM270, SPEM2, TMEM275, CCDC9B, PCDHGC3, VCX3A, S100P, MAP1LC3C, OAS2,
IL15RA, IZUMO1, LOC390937, ZNF597, CYP26C1, GUCA1C, PLVAP, TMIE, IRF7, POLR2J2, EXOC3L1, PRR18, SCN7A, RNF113B, AWAT1, DMBX1, NPIPB9, CATSPER3, OR8D4, TMPRSS11A, PADI4, C2CD4D, OXGR1, EMILIN1, SLC4A1,
RBM24, NTN3, IGFBP1, TP63, CLIC5, CLC, GAB4, SDS, CTSW, CDK2AP1, KRTAP5-11, CSF1R, LRRC43, FNDC8, NLRC4, NEIL1, LMOD3, PRR23A, DRD2, CCL15, PPP1R14C, ALDH3B2, CLEC4G, CNGB3, P2RX1,
CDH10, SLC6A12, SFRP4, WFDC6, KLK4, SAMD7, GATA1, ETNPPL, ORM2, FBXO39, LY6G6D, PCSK2, CHRM1, MEPE, NPAS4, FGF18, GBX1, ETV3L, ASAH2, C22orf31, ANKRD2, CCDC178, NLRP14, FOXP3, CHST5,
LY6G5C, TMPRSS15, ODF1, TTBK1, G0S2, KLHDC1, EXD1, OTP, TBC1D26, LPAR5, SUN2, FADS6, PSORS1C1, ARHGAP40, SLITRK1, SCN3B, PAQR9, LEFTY2, RAB11FIP4, UCHL1, STX1A, SELENOW, CFAP54, DNAI3, ATAD3C,
SRSF7, H2AC21, FDX1, TRA2B, LRRTM4, POC1B-DUSP6, DNAJC2, SUFU, C4orf46, NOXRED1, SPDYE17, NAP1L5, LHX6, GOLGA6L10, LHX8, FBXO43, SHISAL2A, ZC3H8, C1orf87, IRF6, RPS26, CXCL14, GAGE10, DHRS7B, OSBPL2,
R3HDM1, KANSL1L, ZNF92, RPL27A, MRPL45, TMEM132D, SYNDIG1, MRTFB, SMAD2, CAMLG, MTX2, PIP5K1C, MTFR2, APELA, SATB2, KITLG, ZNF292, EIF2B1, MOB1A, PUM3, KNSTRN, C2CD4C, MSS51, UCHL3, IFI27L1,
RALY, CENPU, VPS29, ESRRA, NINJ1, TOX4, UBXN6, FOXL2NB, EGFL7, YWHAH, ZNF66, RBM27, PRR3, KIAA1191, DAD1, AURKAIP1, RAPGEF6, DPM2

Decreased expression (133):
- FITM2 (fat storage inducing transmembrane protein 2)
- MOB3C (MOB kinase activator 3C)
- SIRT4 (sirtuin 4)
- LINGO3 (leucine rich repeat and Ig domain containing 3)
- ANKRD7 (ankyrin repeat domain 7)
- PCDHA13 (protocadherin alpha 13)
- ATL2 (atlastin GTPase 2)
- HSH2D (hematopoietic SH2 domain containing)
- ABHD14B (abhydrolase domain containing 14B)
- DHDH (dihydrodiol dehydrogenase)
- MST1 (macrophage stimulating 1)
- HES4 (hes family bHLH transcription factor 4)
- C5AR1 (complement C5a receptor 1)
- ACKR3 (atypical chemokine receptor 3)
- SUN3 (Sad1 and UNC84 domain containing 3)
- PLIN5 (perilipin 5)
- NPAP1 (nuclear pore associated protein 1)
- CTF1 (cardiotrophin 1)
- SLA2 (Src like adaptor 2)
- MYO16 (myosin XVI)
- CBFA2T3 (CBFA2/RUNX1 partner transcriptional co-repressor 3)
- LCN10 (lipocalin 10)
- TGFB2 (transforming growth factor beta 2)
- SLC23A3 (solute carrier family 23 member 3)
- OGFOD2 (2-oxoglutarate and iron dependent oxygenase domain containing 2)
- WNK4 (WNK lysine deficient protein kinase 4)
- CORIN (corin, serine peptidase)
- CACNA1I (calcium voltage-gated channel subunit alpha1 I)
- FRMPD1 (FERM and PDZ domain containing 1)
- SLC4A9 (solute carrier family 4 member 9)
- DPEP1 (dipeptidase 1)
- C4orf33 (chromosome 4 open reading frame 33)
- TXLNB (taxilin beta)
- TTLL10 (tubulin tyrosine ligase like 10)
- KLK5 (kallikrein related peptidase 5)
- IL1A (interleukin 1 alpha)
- MYLK4 (myosin light chain kinase family member 4)
- DAW1 (dynein assembly factor with WD repeats 1)
- CBLIF (cobalamin binding intrinsic factor)
- OSBP2 (oxysterol binding protein 2)
- KCNV1 (potassium voltage-gated channel modifier subfamily V member 1)
- B3GNT3 (UDP-GlcNAc:betaGal beta-1,3-N-acetylglucosaminyltransferase 3)
- ACSBG2 (acyl-CoA synthetase bubblegum family member 2)
- MISP3 (MISP family member 3)
- CSF1 (colony stimulating factor 1)
- BARX1 (BARX homeobox 1)
- DYDC1 (DPY30 domain containing 1)
- ARHGDIB (Rho GDP dissociation inhibitor beta)
- SV2C (synaptic vesicle glycoprotein 2C)
- ACOT1 (acyl-CoA thioesterase 1)
- LCN2 (lipocalin 2)
- TMEM61 (transmembrane protein 61)
- RGS11 (regulator of G protein signaling 11)
- PCDHA5 (protocadherin alpha 5)
- DNAI7 (dynein axonemal intermediate chain 7)
- MAML1 (mastermind like transcriptional coactivator 1)
- HTATIP2 (HIV-1 Tat interactive protein 2)
- ABCB5 (ATP binding cassette subfamily B member 5)
- NOMO2 (NODAL modulator 2)
- NUDCD2 (NudC domain containing 2)
- PRSS3 (serine protease 3)
- SNX15 (sorting nexin 15)
- KCNH6 (potassium voltage-gated channel subfamily H member 6)
- SOX15 (SRY-box transcription factor 15)
- RERG (RAS like estrogen regulated growth inhibitor)
- ZNF780B (zinc finger protein 780B)
- GUCA1B (guanylate cyclase activator 1B)
- TUSC1 (tumor suppressor candidate 1)
- ERP29 (endoplasmic reticulum protein 29)
- FUCA1 (alpha-L-fucosidase 1)
- SMIM10 (small integral membrane protein 10)
- ARHGAP35 (Rho GTPase activating protein 35)
- TOX2 (TOX high mobility group box family member 2)
- ERMAP (erythroblast membrane associated protein (Scianna blood group))
- RNF128 (ring finger protein 128)
- PRUNE1 (prune exopolyphosphatase 1)
- GMIP (GEM interacting protein)
- MYO15B (myosin XVB)
- LMAN2 (lectin, mannose binding 2)
- YPEL2 (yippee like 2)
- DTNA (dystrobrevin alpha)
- NOL4 (nucleolar protein 4)
- POLE2 (DNA polymerase epsilon 2, accessory subunit)
- HAGHL (hydroxyacylglutathione hydrolase like)
- TSHR (thyroid stimulating hormone receptor)
- ADCY10 (adenylate cyclase 10)
- NTMT2 (N-terminal Xaa-Pro-Lys N-methyltransferase 2)
- ADAMTS5 (ADAM metallopeptidase with thrombospondin type 1 motif 5)
- LENG9 (leukocyte receptor cluster member 9)
- KCNH1 (potassium voltage-gated channel subfamily H member 1)
- AIFM2 (AIF family member 2, ferroptosis suppressor)
- SLC20A2 (solute carrier family 20 member 2)
- PMM2 (phosphomannomutase 2)
- CAMKV (CaM kinase like vesicle associated)
- CEP70 (centrosomal protein 70)
- HIPK2 (homeodomain interacting protein kinase 2)
- CCT6B (chaperonin containing TCP1 subunit 6B)
- NRXN3 (neurexin 3)
- DHCR7 (7-dehydrocholesterol reductase)
- PSEN2 (presenilin 2)
- XKR5 (XK related 5)
- ZNF343 (zinc finger protein 343)
- GPR18 (G protein-coupled receptor 18)
- NDUFAB1 (NADH:ubiquinone oxidoreductase subunit AB1)
- RPP14 (ribonuclease P/MRP subunit p14)
- PCDHGA6 (protocadherin gamma subfamily A, 6)
- FANCM (FA complementation group M)
- SLC37A4 (solute carrier family 37 member 4)
- ATAD1 (ATPase family AAA domain containing 1)
- EHD4 (EH domain containing 4)
- CCDC102B (coiled-coil domain containing 102B)
- ZNF444 (zinc finger protein 444)
- DELE1 (DAP3 binding cell death enhancer 1)
- PEX3 (peroxisomal biogenesis factor 3)
- VPS37B (VPS37B subunit of ESCRT-I)
- NEK6 (NIMA related kinase 6)
- LRP2 (LDL receptor related protein 2)
- HABP4 (hyaluronan binding protein 4)
- GDPD5 (glycerophosphodiester phosphodiesterase domain containing 5)
- EFCAB5 (EF-hand calcium binding domain 5)
- SCRN2 (secernin 2)
- KIF5A (kinesin family member 5A)
- ZNF284 (zinc finger protein 284)
- H4C13 (H4 clustered histone 13)
- GLIPR1L1 (GLIPR1 like 1)
- CCPG1 (cell cycle progression 1)
- ZNF551 (zinc finger protein 551)
- CCHCR1 (coiled-coil alpha-helical rod protein 1)
- RAB39B (RAB39B, member RAS oncogene family)
- KCNQ4 (potassium voltage-gated channel subfamily Q member 4)
- RHOXF1 (Rhox homeobox family member 1)
- CASKIN2 (CASK interacting protein 2)
- ZBTB2 (zinc finger and BTB domain containing 2)

Set: SNPH
syntaphilin. Syntaxin-1, synaptobrevin/VAMP, and SNAP25 interact to form the SNARE complex, which is required for synaptic vesicle docking and fusion. The protein encoded by this gene is membrane-associated and inhibits SNARE complex formation by binding free syntaxin-1. Expression of this gene appears to be brain-specific. [provided by RefSeq, Jul 2008] (NCBI Entrez Gene Database, 9751)
